Organism: Homo sapiens
Source: Enrichr library L1000 Kinase and GPCR Perturbations
Set type: genes differentially expressed after knockdown, knockout, mutation or overexpression of the named gene
Resource: https://clue.io/

Up-regulated or higher (300):
ACE, ACLY, ACOXL, ADAMTSL2, ADAT1, ADCY1, ADGRL3, ADRB1, AKAP10, ALAS1, ALDH7A1, ALPK1, ANAPC2, ANKRD36BP2, APOE, ARHGAP25, ARHGAP28, ARSD, BCAR3, BIN3-IT1, BLK, BPNT1, BRINP1, BTC, C1QTNF1,
C2CD3, CARD10, CCAR2, CCDC40, CCDC92, CCL17, CDH15, CDH22, CDKL5, CDKN2A-AS1, CDX4, CDY1, CEP192, CFAP410, CFHR5, CHAF1B, CHEK2, CHRD, CHRM2, CHRNA4, CLEC2D, CNKSR2, CORT, CPN2, CRYBB2P1,
DCK, DDR1-DT, DDX4, DDX49, DDX52, DECR1, DIAPH2, DIPK2B, DNAAF11, DNAJA3, DNAL4, DROSHA, DUX4L8, EFCC1, EFNA2, EIF5B, ELOA2, ENOSF1, ENTPD1, ENTPD5, EPM2A, EPN2, ERC2-IT1, ESRRB, EXOC7,
F11, FAM182A, FAM215A, FASTKD3, FBN2, FBXO4, FGD1, FGF8, FHOD1, FMO6P, FNDC8, FRK, FSCN2, GALR2, GBX2, GCG, GDF15, GFRA1, GK, GLP2R, GLRA3, GNAQ, GNAT1, GPR17, GPR4,
GPR6, GPR85, GRIP1, GRM3, GRM5, GSC2, H2BC11, H4C7, HCN2, HCRTR1, HES2, HIC1, HLA-DRB4, HRH4, HTR1A, HTR7, HTR7P1, ICAM3, ICE2, IFNA16, IL23A, IMPG1, INSL5, INSL6, ITGA9,
KANK3, KCNA6, KCNJ10, KCNV2, KIF16B, KLF13, KLHL35, KLHL4, KLK15, KRT4, LARGE1, LBX1, LINC00588, LINC00837, LMTK2, LOC100507164, LRP1, LRRC3, LTC4S, LZTR1, MAML1, MAPK4, MCF2, MCM4, MEP1A,
MGAT4A, MGC2889, MKNK1, MLLT1, MLNR, MTMR3, MTMR7, MYCN, MYRF, NBR2, NEURL1, NEUROG2, NF1, NLGN3, NOP14-AS1, NOVA1, NOX3, NR2F6, NR5A2, NSA2, NUCB1, NUP188, OGT, OMG, OR7C1,
OVOL2, PAK5, PAPOLB, PCDHA5, PCDHA6, PCDHB8, PCDHGA11, PDE9A, PDX1, PHF7, PLA2G4A, PLK4, PLXNA2, POLDIP2, POU3F2, POU4F3, POU6F2, PPARD, PPY2P, PQBP1, PRDM11, PRKACG, PRKDC, PRKN, PRM1,
PROZ, PRRG3, PSMC3IP, PTH, PVR, PYCARD, PYY, RAD52, RAP1GDS1, RARRES2, RARS1, RAVER2, RB1, RBBP9, RBM10, RFX1, RNASE1, RPL3L, RUFY1, S1PR5, SARDH, SCARB1, SCTR, SEL1L, SHANK1,
SIGLEC8, SIM1, SLC25A14, SLC26A1, SLC6A11, SLC7A4, SMC6, SMIM7, SMUG1, SORBS3, SOX14, SOX18, SPIDR, SPRED2, SPTLC3, SSTR5, ST3GAL4, SUV39H2, TACR1, TAF1, TAF7L, TAPT1, TBC1D31, TBX10, TECTA,
TEF, TEFM, TEX12, TH, THOC5, THRA, TIAM1, TIAM2, TLE6, TLX2, TMEM11, TMEM143, TMSB4Y, TNNI3K, TNP2, TNR, TPPP3, TRBV10-2, TREM2, TREML2, TRMT44, TRPC5, TSBP1, TSPAN2, TSSK2,
TTC22, TTC38, TTTY2, UBA5, UBA6, ULK2, URB1, VENTX, VENTXP1, VWA7, WARS2, WIF1, XCR1, ZBTB33, ZNF180, ZNF324B, ZNF355P, ZNF41, ZNF440, ZNF471, ZNF614, ZNF7, ZNRF4, ZPR1P1, ZSCAN2

Down-regulated or lower (300):
AAAS, AAGAB, AASDHPPT, ACBD4, ACKR2, ACTR1B, ADAM19, ADAM20, ADAMTS1, ADAP1, ADPRM, AGFG1, ALOXE3, ANKHD1, ANP32E, ANXA7, APBB1, APRT, ARF1, ARL4C, ARL4D, ARMCX4, ATF7IP, ATP2B4, ATP5MG,
ATP6V1E1, AVL9, AVPI1, B4GALT2, BPHL, CA5B, CAMK2G, CASC3, CATR1, CCDC9, CCND3, CCR4, CD44, CDIPT, CDKN2A, CEMIP2, CHRNE, CLBA1, CLCN1, CLDN4, CNPPD1, CNTNAP2, COG2, COL13A1, COX8A,
CRCP, CTF1, CXCL2, DDX24, DDX54, DGKG, DNM2, DPEP1, DSCAM, E2F5, ECD, EEF1A1, ELOVL1, ESD, EXOG, FABP2, FAM3C, FAM66D, FASTKD4, FAT1, FIS1, FOLR1, FXR2, GAPDH, GCNT1,
GDF5, GIT1, GJC2, GNLY, GNS, GOLGA2P5, GPR35, GRIP2, GRM4, GRM8, GTF2A2, GUCA1B, GYG1, H2AC11, H2BC12, HDGF, HERC3, HMGB1, HOXB7, HOXB8, HTR5A, IDH3B, IDI2-AS1, IL22, IL5RA,
INKA2, INTS15, ISCU, IST1, KAT5, KCNC4, KDM4C, KIF5C, KIR2DS2, KIR2DS3, KLK14, KLRD1, KNL1, KRT38, KRT84, KRTAP9-9, KSR1, LAMP1, LARP6, LEMD3, LGALS13, LGALS3BP, LIF, LIMD1, LINC01565,
LOC155060, LY6D, LYZL6, MAPK1IP1L, MCM3AP, MCM6, MEAF6, MED8, MGAM, MIA2, MLEC, MLH3, MOSPD3, MRPS34, MTDH, MTMR10, MUC8, MUS81, MUTYH, MYL6, NCKIPSD, NDUFAF4, NEDD4, NOX1, NPAT,
NPLOC4, NRF1, NUMA1, NUP107, OASL, OGG1, OR1A1, OR52A1, OSBPL10, PAPOLG, PAWR, PAX5, PAXIP1, PCNA, PDE6H, PEX14, PGRMC1, PIAS1, PIGB, PIK3R5, PLCB2, PLCD1, PMF1, PMS2P2, POLR2A,
POLR2C, POP7, PPIA, PRDM2, PTPRJ, PTPRS, PUM1, PYGB, R3HDM4, RABIF, RAC1, RAE1, RBM14, RBM17, RCOR3, RER1, RFX7, RHEB, RLIG1, RNF41, RNH1, ROR1, RPL10L, RPL12, RPL13A,
RPL17, RPL21, RPL23A, RPL24, RPL27, RPL29, RPL30, RPL32, RPL7, RPL7A, RPL9, RPN2, RPS10, RPS12, RPS13, RPS16, RPS18, RPS24, RPS27A, RPS29, RPS3, RPS4X, RRP15, RTL8C, SATB1,
SCAMP2, SEC24C, SECISBP2L, SEMA7A, SERGEF, SF1, SIDT2, SKP1, SLC15A2, SLC17A3, SLC25A21, SLC39A6, SLC5A12, SLC9A5, SMPD1, SPAG7, SPEN, SRP54, STAG2, STAT2, STOML1, STUB1, SULT4A1, SUMO4, SYNGR1,
TAS2R14, TBL1Y, TBL2, TBPL1, TBX19, TCL1B, TEX10, TFCP2, TFG, TIMELESS, TIMM17A, TLCD3A, TMCO1, TMEM14B, TMEM184C, TMEM222, TMEM50A, TMPRSS15, TNFSF9, TPRA1, TPT1, TRAM1, TRAPPC3, TRIM62, TRMT11,
TUBA8, TUBGCP4, TXNRD1, TYMS, UBE2N, UBOX5, UBR4, UNKL, USP11, VPS51, WNT16, YBX3, YEATS2, YIPF2, ZBTB44, ZFP64, ZMIZ2, ZMYM5, ZNF3, ZNF318, ZNF322P1, ZNF34, ZNF358, ZNF84, ZWILCH

Gene set: RXRB knockdown 96h HEPG2
